Perturbed factor: ZNF143 (DataSet_02_59)
Species: Homo sapiens
Database: KnockTF
Method: differential expression after knockdown or knockout of a transcription factor or cofactor; direction is not given

Most changed genes, in the source's order (500):
IGFBP3, SULF2, CPLX2, ITIH3, LIN7A, A2ML1, GSTM5, ZNF114, PROM1, OR4N3P, TMEM132A, TFEC, EPS8, MPO, CACHD1, DNAI3, LAMA3, LMAN1L, PLPPR5, PLPP3, LGI1, CHST8, SULF1, GBP4, ATL1,
SIPA1L2, ATP1A4, ABHD12B, RHCG, NID2, FAM20C, NKD1, PSG9, PCDH18, DNAH7, ASB15, PDGFRB, TLE1, SECTM1, RNF175, CIMIP5, SCHIP1, PTPRD, KRT39, TMEM108, HAL, DCLK1, LOC100130950, COL16A1, DMGDH,
PTPRK, C2orf72, CLIC6, CNTN2, ANKS1B, EPHA4, DENND2D, MYO5C, CHIA, ANG, LMO3, KCNE4, TGM5, NTN4, CDH18, HOXA11, RARRES1, LOC643733, ABCB11, GHR, ARHGAP20, NLRP9, DLGAP2, CTRB1, TTC22,
CTTNBP2, SHROOM3, RMST, ADAM32, IRF4, SEMA6D, ST6GAL2, SLC26A7, ZNF385D, AIRE, CAGE1, NIPAL4, BNC2, RPTN, FRZB, IGFL4, MATN4, FHOD3, STAMBPL1, COL2A1, DNER, RYR2, NRXN1, TEX12, NPFF,
MGAM, KCNA4, FRMD4B, ERG, C4BPA, GOLGA6A, C9orf43, NID1, ASXL3, ZNF648, SLC24A5, SLC17A9, NCF1C, APOF, PPARGC1A, LIAT1, KRT77, HS3ST5, SLC22A16, GJB5, PFN2, TOX3, SLC16A6, ADAMTS2, BTNL2,
PLA2G2F, SIRPB1, P2RY14, DSP, USH2A, PCDH15, LOC283038, PRSS42P, EDN2, DLX6, DRC11, OLFML1, BTBD6, TMEM59L, SYNGR4, TASL, DNAH11, CTNNA2, ASB2, ATP4A, KCNJ5-AS1, PLD5, SNTG1, SCUBE2, RPSAP52,
SLC6A7, FAS, GUCY1A2, HDX, AFAP1L2, SCN4B, GALNT9, ZBTB7C, TMPRSS12, DPYD, KRT42P, CHRNA1, EVPL, AHR, EGR2, HRH4, PLEKHN1, GDF5, AANAT, LINC02908, LCTL, JAG1, H3C1, YBX2, ARSI,
CHRNA6, ADAM12, SLC45A2, CEACAM22P, PPARG, ISL1, CETP, C1orf21, GFPT2, ANGPTL3, VAV3, DGKB, SLC47A1, PRDM16, CHRNB3, CDH8, ESYT3, ACTC1, PGLYRP3, LMOD3, TGFBR2, ABCA1, KIRREL1, SLIT3, FAM180A,
RD3, COL5A1, ADAM7, IFI44L, CDH16, GHRHR, RIC3, LOC149950, PRTN3, SLC1A2, SLC45A1, MS4A14, ANKK1, MOGAT3, CLVS1, FBN2, LRRN1, HLA-DRA, SAMD14, VEGFD, USHBP1, HGF, TECTA, CSMD2, ADAMTS5,
XDH, PRDM9, ASPG, OTOP3, RIPK4, NOG, NEURL1B, LOC253573, ZNF469, LOC100128164, RTL1, OTOAP1, SNORA71B, IBSP, GBP3, SHROOM4, TAS2R39, IZUMO2, RBP1, DDX43, APOA1, RARRES2, CYP17A1, CPN1, CFHR5,
GASK1A, GRIP1, CTLA4, CCR1, TUB, CELP, RAX2, LYPD6, MMEL1, TSPAN12, FGF1, MMP2, HYAL4, DUOXA1, ANKRD1, ACSM5, PLA2G2A, PTGR1, GLT8D2, OR5AK2, SLC6A4, PTPRM, CTSW, TLL1, RASD2,
SLC46A2, STARD13, RAX, SIK1, AFF3, GABRB2, LRGUK, DNAH2, CD300E, HRNR, PSG7, NOX5, NEFL, EXD1, STOX2, MYL11, ACOX2, NLRC5, KIAA1755, CASP4, LOC340357, LY6D, GPR18, CSHL1, RAD21L1,
FLJ44511, AVPR2, ADAM28, SIGLEC1, SLC26A3, C7, HHLA2, FMO6P, GTSF1L, RNF112, GPR17, TGFA, SLC26A9, CCDC60, C14orf180, BPESC1, LOC100288748, LILRB4, PAQR5, SLC25A47, ARK2C, TMC1, CD96, CGA, PTGER4,
CALCB, POU3F1, ZNF682, CFAP299, RDH12, ESR1, OXCT2, MSLN, CP, NRG2, MBP, IL15, FOXC1, CDH17, FERMT1, MAPK10, WNT5A, OTOF, KCNJ2, BARHL1, RFPL2, THAP10, CD180, SCN7A, GPR87,
ACTBL2, VXN, AQP4, FRG2C, UMODL1, FAM187B, ERBB4, LOC100288570, ACOT1, SHISA6, LDLRAD1, FAM153CP, PVRIG, GOLGA6L6, CIMIP2B, CHRFAM7A, RHOB, TMEM278, PLA2G3, AMDHD1, ITGA6, ZNF835, PRR5L, CDH13, NANOS2,
PRSS36, DYDC2, GPR61, HLF, MRGPRE, GPAT2, PRDM5, AKT3, CLDN10, CYP1B1, ADAMTSL3, PTGDR, TSPYL5, LRRTM1, CPLX4, CD300LF, PLB1, CRTAC1, ESRP1, SCEL, TMEFF2, PRDM14, CYP4A22, PIGR, CDS1,
FOXI1, SLC26A5, KNDC1, ARHGEF37, SIGLEC14, RNF186, KLK6, CPE, CNGA3, PLA2R1, BATF, EBF1, KLK11, CXXC4, CNGB3, AGXT, C1QTNF1, TLR5, ARMS2, GRIN2A, NCAN, DYDC1, HEG1, CD14, PLA2G12B,
C8orf34, NEGR1, MYT1, ACTN3, ATP6V1B1, LRRC34, CIMIP2A, LEKR1, LINC02909, MARCKS, SPIC, LTA, UST, NKD2, NR1H4, MAMLD1, EPN3, FGF9, TFPI2, PDE10A, GPX7, MYO1B, RGN, NR0B2, IRF8,
ZMYND15, UNC80, BOC, HAPLN1, FAM50B, LRRTM2, PRSS35, DDAH1, ALOX15, ACTG2, FNDC1, PGAM2, ASB11, COL3A1, ADAM18, VAT1L, TMEM95, GLT6D1, LOC100128554, RTL9, SPACA4, CREB5, TPPP3, CAMK2B, LRRC8C-DT,
RPL21P28, SLC38A11, GRAMD2A, BHMT, CEACAM21, GAS7, SMAD9, KLK7, SH2D5, CHN2, CDH6, OR10K1, GBA3, ATP5MGL, TULP2, SFTPB, FERMT2, SEZ6L, DPEP3, MS4A2, LRRC15, ZBTB20, EDA2R, SPZ1, CMTM2
